Silenced gene: SPRING1
Species: Homo sapiens
Database: CM4AI KOLF21J CRISPRi Gene Perturbation Atlas, Harmonizome

Up-regulated genes (237):
AADACL4, ABCA13, ABCC12, ACR, ACSBG2, ACTA1, ADAM18, ADGRA1, ADGRE2, AFTPH, ALG5, ANGPTL8, ANKLE2, ANXA13, APOL1, APOL4, AQP8, ARL14EPL, ASB17, ASCL5, ATF7IP, ATP23, ATP6V0D2, AURKA, AVPR1B,
AXL, BARHL1, BBS7, BCL2A1, BCL6, BEND3, BIRC7, BOD1L2, BTD, C11orf91, CA9, CABCOCO1, CAPNS1, CATIP, CCN6, CCR3, CCR8, CEMP1, CFAP97D1, CFAP99, CFB, CGB7, CHRNB1, CIMIP4, CLEC18B,
CLEC9A, CLK2, COX7B2, CPSF4L, CRH, CSNK2A3, CTXN1, CXCL12, CYLC1, DBT, DCAF5, DCT, DHX58, DIRAS3, DLX4, EFHD2, ELOVL3, ENDOU, ETV3L, FAM240B, FATE1, FBXO44, FCRL4, FGB, FGFR1,
FOXG1, FPR1, FSHR, GABRP, GAL3ST2, GALNT15, GAREM1, GARIN5B, GATA2, GFRAL, GINS3, GJB1, GJB4, GLTPD2, GLYR1, GNG12, GOT2, GPR183, GUCY1A1, GZMM, H2AC4, H2BC12, H3C3, HDHD3, HESX1,
HPX, HYCC1, IARS2, IDUA, IL17B, IL21R, IL23R, IL3, INSRR, IQCB1, ITGAD, KCNE4, KLHL35, KRT13, LCNL1, LOC124909439, LRRC2, LRRC25, LRRC72, LRRN4CL, LTBP2, LY86, MANSC1, MAP1LC3C, MAP3K19,
MBLAC1, MPIG6B, MTUS1, MYADML2, MYH9, MYL7, MYOM3, NLRP5, NOVA1, NPAP1, NR1H4, NR4A3, NRIP2, NXPH2, OPTN, OR10G3, OR11H12, PAG1, PARP15, PCDHA4, PCDHAC2, PCDHGA2, PCDHGB5, PDK4, PDZK1IP1,
PFDN6, PGA4, PIGZ, PKD2L1, PKP1, PLA2G2C, PLEKHA7, PLK5, PLPBP, PNMA5, PNMA8B, PRAG1, PRM1, PRR18, PSAPL1, PSMD10, PTGS2, PTPRC, PUS10, QSER1, RABGEF1, RAD23B, RUFY4, SAGE1, SAMD11,
SCARF2, SGSM3, SH3BP1, SI, SIGLEC7, SLC10A1, SLC13A1, SLC25A34, SLC26A9, SLC35H1, SLC36A2, SLC44A3, SLC4A1, SLC6A13, SMIM41, SMLR1, SMYD1, SPATA22, SPATA3, SYNE3, SYT1, SYTL4, TAS1R2, TAS2R19, TAS2R42,
TDRD10, TDRD9, TMEM106B, TMEM276-ZFTRAF1, TMEM52B, TMEM72, TMIE, TNFRSF4, TOPAZ1, TPBGL, TRIM29, TRNT1, TRPM5, TTC38, TVP23B, TXNDC17, UBAP2L, UBFD1, UCP1, UNC5B, UPB1, USP27X, USP9X, VAT1, VGLL4,
WDR45B, WTIP, YIF1A, ZC2HC1B, ZFPM2, ZNF324, ZNF331, ZNF503, ZNF506, ZNF728, ZNF804B, ZZEF1
